cantharidin
Homo sapiens, DSigDB

Evidence: expression signature from Connectivity Map microarrays

Down in HL60 cells (254):
IFT25, EIF3M, CREBZF, CASP1, RNASEH2B, RNGTT, RPL10, ZNF224, TAPT1, RNF220, RBM5, PIAS1, SLC15A2, GFPT1, FBXO5, TRAF3, TLR1, NLRP3, ACVR1B, SNORA70, VLDLR, CENPF, LOC100127972, ADRB2, RBM23,
RBM4, NUP210, ENSA, SLC16A4, ARL4C, CEBPA, ASXL1, TRIB1, PCBP2, TUBB, SOS2, TOPBP1, CEP152, SF1, LOC613037, IKZF1, HNRNPA3, ZMYND8, RBL1, IDH1, SETD1B, ELF2, DUSP5, ELOA, SNORD58B,
AKAP11, SRSF11, CCL4, SH2D3C, RACK1, MRPS11, LINC00342, MRPL17, DYRK1A, REPS1, TM2D3, MBD4, HERPUD1, HEXA, ZNF451, NPIPB5, LOC100272216, GUSBP3, ARF3, TOP2A, F8A1, NGRN, NEAT1, SFPQ, TMX4,
SPRED2, RSRP1, GPR22, DUSP11, EXOC7, PABPN1, EBLN2, RPL37A, KIFAP3, MRPS14, GTF2H2B, COX20, PIK3CB, RPL23, RAB3GAP1, PKM, DLG1, TTC17, ANP32A-IT1, EPM2AIP1, CDCA4, HPS6, F8A3, LPCAT3, RUFY2,
SNORD84, RREB1, CDC25C, MIR612, WDR82, C8orf44, VAMP1, GPR183, GPR18, CENPC, TRAF3IP3, WEE1, POLR1C, TNFRSF1A, CD44, GOLGA4, PNISR, KIAA0485, LYPLA2, SNORD58A, KIAA0232, DYNLT1, LACTB2, VPS37A, GTF3C2,
TNS1, DNAJB9, TNF, CHAC1, OGT, ZNF529, ATP5F1C, GUSBP9, CCT8, NFATC3, PRP4K, RPL17, SNN, PTGER4, LOC100653061, WSB1, TRA2A, NECAP1, SUPT20H, CBX5, HNRNPDL, RC3H1, RUFY3, LOC101060363, RNF139,
LMBR1L, N4BP2L2, FZD2, WIPF2, PKNOX1, TMEM127, TMF1, API5, CDKN1B, SNORD58C, NACA, TNFAIP1, SNRK, SCAF4, MARS1, MIR124-1HG, SKIL, ARL17B, DIDO1, SLC11A2, PRKAA1, MAX, MBOAT7, F8A2, SUGP2,
AREL1, SNORA21, CD14, FOXK2, SLC61A1, PCNX1, PEX11B, NDST2, GPR65, CHST12, NFKBIE, PRUNE1, PHC3, C2orf68, FRAT1, CFDP1, TRAPPC10, EWSR1, PPIA, LONRF1, SON, RUNX1-IT1, ATP6V1G2-DDX39B, FRAT2, HNRNPA1,
TMEM63A, CCZ1B, YTHDC1, ITGA5, KPNA2, SNHG3, VPS72, POLQ, NPC1, TAF1D, METTL3, CEP295, DDX17, DIABLO, ZNF536, GNPTAB, BHLHE40, SNORA73A, RPL17-C18orf32, SNORD96A, LINC00115, PDXDC2P, NCSTN, NHLRC2, ARL6IP1,
NPIPB11, DOCK10, PAFAH1B1, TBC1D2B, SLC25A37, TGFBR2, DDX39B, ZMYM2, CDK1, TRRAP, LRRC37A3, HNRNPD, MIR124-1, EIF4ENIF1, RAB22A, WDR5B, GRB10, CANT1, SNORD95, NPIPB3, BUB3, NPIPB4, EIF2AK3, HNRNPL, GABPB1-IT1,
ZMAT3, ARL17A, MRTFA, OGA

Up in HL60 cells (129):
- ALDH8A1 (aldehyde dehydrogenase 8 family member A1)
- ANKRD28 (ankyrin repeat domain 28)
- ATF3 (activating transcription factor 3)
- ATP1B1 (ATPase Na+/K+ transporting subunit beta 1)
- AVIL (advillin)
- AVL9 (AVL9 cell migration associated)
- BAMBI (BMP and activin membrane bound inhibitor)
- BCL11A (BCL11 transcription factor A)
- BPGM (bisphosphoglycerate mutase)
- C1S (complement C1s)
- C5AR1 (complement C5a receptor 1)
- CABYR (calcium binding tyrosine phosphorylation regulated)
- CCDC7 (coiled-coil domain containing 7)
- CDK5R1 (cyclin dependent kinase 5 regulatory subunit 1)
- CECR7 (cat eye syndrome chromosome region, candidate 7)
- CHKB-CPT1B (CHKB-CPT1B readthrough (NMD candidate))
- CPT1B (carnitine palmitoyltransferase 1B)
- CSH1 (chorionic somatomammotropin hormone 1)
- CSPG5 (chondroitin sulfate proteoglycan 5)
- CSRNP2 (cysteine and serine rich nuclear protein 2)
- DDAH2 (DDAH family member 2, ADMA-independent)
- DHX34 (DExH-box helicase 34)
- DSPP (dentin sialophosphoprotein)
- DUSP1 (dual specificity phosphatase 1)
- EFNB2 (ephrin B2)
- EFNB3 (ephrin B3)
- EGR1 (early growth response 1)
- EGR2 (early growth response 2)
- EGR3 (early growth response 3)
- EIF5 (eukaryotic translation initiation factor 5)
- EMC3 (ER membrane protein complex subunit 3)
- ERBB3 (erb-b2 receptor tyrosine kinase 3)
- ERVK3-2 (endogenous retrovirus group K3 member 2)
- FGF18 (fibroblast growth factor 18)
- FKBP11 (FKBP prolyl isomerase 11)
- FLJ42627 (uncharacterized LOC645644)
- FOS (Fos proto-oncogene, AP-1 transcription factor subunit)
- FOSB (FosB proto-oncogene, AP-1 transcription factor subunit)
- GADD45A (growth arrest and DNA damage inducible alpha)
- GADD45B (growth arrest and DNA damage inducible beta)
- GCH1 (GTP cyclohydrolase 1)
- GLB1L (galactosidase beta 1 like)
- GP6 (glycoprotein VI platelet)
- GRB10 (growth factor receptor bound protein 10)
- H2BC10 (H2B clustered histone 10)
- H2BC4 (H2B clustered histone 4)
- H2BC6 (H2B clustered histone 6)
- H2BC7 (H2B clustered histone 7)
- H2BC8 (H2B clustered histone 8)
- H4C1 (H4 clustered histone 1)
- H4C11 (H4 clustered histone 11)
- H4C12 (H4 clustered histone 12)
- H4C13 (H4 clustered histone 13)
- H4C14 (H4 clustered histone 14)
- H4C15 (H4 clustered histone 15)
- H4C16 (H4 histone 16)
- H4C2 (H4 clustered histone 2)
- H4C3 (H4 clustered histone 3)
- H4C4 (H4 clustered histone 4)
- H4C5 (H4 clustered histone 5)
- H4C6 (H4 clustered histone 6)
- H4C8 (H4 clustered histone 8)
- H4C9 (H4 clustered histone 9)
- HBEGF (heparin binding EGF like growth factor)
- HES1 (hes family bHLH transcription factor 1)
- HEY1 (hes related family bHLH transcription factor with YRPW motif 1)
- HTR2B (5-hydroxytryptamine receptor 2B)
- ID2 (inhibitor of DNA binding 2)
- IER2 (immediate early response 2)
- IGF2BP2 (insulin like growth factor 2 mRNA binding protein 2)
- IGKV1OR-2 (immunoglobulin kappa variable 1/OR-2 (pseudogene))
- IGKV1OR10-1 (immunoglobulin kappa variable 1/OR10-1 (pseudogene))
- IGKV1OR2-118 (immunoglobulin kappa variable 1/OR2-118 (pseudogene))
- IL19 (interleukin 19)
- JMJD6 (jumonji domain containing 6, arginine demethylase and lysine hydroxylase)
- JUN (Jun proto-oncogene, AP-1 transcription factor subunit)
- KLF4 (KLF transcription factor 4)
- KLF5 (KLF transcription factor 5)
- LDHC (lactate dehydrogenase C)
- LEP (leptin)
- LOC100996756 (uncharacterized LOC100996756)
- LOC647070
- LOC727983
- LOC729966
- LRRC23 (leucine rich repeat containing 23)
- MBP (myelin basic protein)
- MEP1B (meprin A subunit beta)
- MGP (matrix Gla protein)
- MYBL1 (MYB proto-oncogene like 1)
- N4BP2L1 (NEDD4 binding protein 2 like 1)
- NCALD (neurocalcin delta)
- NR4A1 (nuclear receptor subfamily 4 group A member 1)
- NR4A2 (nuclear receptor subfamily 4 group A member 2)
- NR4A3 (nuclear receptor subfamily 4 group A member 3)
- PAWR (pro-apoptotic WT1 regulator)
- PDE4C (phosphodiesterase 4C)
- PDZK1 (PDZ domain containing 1)
- PLA2G4C (phospholipase A2 group IVC)
- PLK2 (polo like kinase 2)
- POM121L9P (POM121 transmembrane nucleoporin like 9, pseudogene)
- PPP1R10 (protein phosphatase 1 regulatory subunit 10)
- PRPH (peripherin)
- PSMD5 (proteasome 26S subunit, non-ATPase 5)
- PTGS2 (prostaglandin-endoperoxide synthase 2)
- RASA4 (RAS p21 protein activator 4)
- RASA4B (RAS p21 protein activator 4B)
- RASGRP2 (RAS guanyl releasing protein 2)
- RBBP6 (RB binding protein 6, ubiquitin ligase)
- RND1 (Rho family GTPase 1)
- RNMT (RNA guanine-7 methyltransferase)
- RPL13P5 (ribosomal protein L13 pseudogene 5)
- RSRC2 (arginine and serine rich coiled-coil 2)
- SCG5 (secretogranin V)
- SCGB2A1 (secretoglobin family 2A member 1)
- SELENOW (selenoprotein W)
- SLC38A6 (solute carrier family 38 member 6)
- STRN (striatin)
- SYNC (syncoilin, intermediate filament protein)
- TAC3 (tachykinin precursor 3)
- TENT5C (terminal nucleotidyltransferase 5C)
- TEX14 (testis expressed 14, intercellular bridge forming factor)
- TOB2 (transducer of ERBB2, 2)
- TRA2B (transformer 2 beta homolog)
- TSPOAP1 (TSPO associated protein 1)
- TUBB2A (tubulin beta 2A class IIa)
- USP32 (ubiquitin specific peptidase 32)
- USP36 (ubiquitin specific peptidase 36)
- VAMP1 (vesicle associated membrane protein 1)
- ZNF137P (zinc finger protein 137, pseudogene)
